Organism: Homo sapiens
Source: KnockTF
Method: differential expression after knockdown or knockout of a transcription factor or cofactor; direction is not given

Most changed genes, in the source's order (500):
ARHGEF33, KLK2, SLC25A48, DLEC1, ADAMTS17, RASGRP2, TPD52L1, HLA-DQB1, DOCK11, GULP1, WNT9B, DMC1, PLP1, POM121L9P, PDCD1, CC2D2B, CEACAM22P, LCN8, OBP2A, NKD2, TULP2, SFRP5, CTNNA2, FUT7, FHL1,
CCDC33, CYP39A1, COL3A1, CPEB1, CNFN, BACH2, RTN4R, MAP7, AADAT, OSBPL5, FOXD1, TLR1, XIST, GPC5, CDC42EP3, ADRA1D, TTYH1, CAMK2B, SLCO6A1, TSPOAP1, ENAM, RGR, ADAMTS1, CD300A, TH,
FAM131C, DNM3, CLUL1, CUEDC1, FBLN2, ASB16, CYP2B6, ADH1C, IL10RA, FUT5, ACE, OR2A20P, PBX1, ATP1A2, P2RX3, CAPN8, PCDH19, ATP6V1G2, TNFSF13B, EEF1A2, PRKAG2, SEMA3C, LRAT, RASSF6, CFHR1,
OAS2, ACSM1, KLK6, FADS6, KRTAP2-1, SLC6A14, CPM, B4GALNT1, MSN, IGSF3, FIBCD1, IGFL4, RAB34, CHRNB4, POU2AF2, LILRB3, ZCCHC18, PHYHIP, CTRB2, B3GNT4, ELFN1, GUCY2C, OTOF, OBSCN, ZCCHC12,
OGFRL1, VCAM1, CSMD3, MCTP1, NFE2, PDZD4, PAPLN, NPR3, GPR20, PAK6, ALDOB, ADH1A, RLBP1, TNF, RBM20, ACOT6, FDXACB1, MAG, PLAC8L1, CRYGN, KCNA6, INA, LYZL2, PTPRO, GNA14,
FSTL5, KCNK7, NAALADL2, CAPS2, ARC, MGC27382, TNNT3, LOC100133920, GLYATL1, IFITM2, ATP4A, HSPA12B, HERC6, KLHL38, CES4A, SEPTIN3, TSHZ3, P4HA3, THRSP, TNFRSF4, RIMBP3, VDR, OTC, ACVR1C, REG4,
EXD1, HUS1B, ELAVL3, ALPK3, GALNT7, ODAM, GFI1, WNT6, PCDHGB1, TDRD12, USH1G, EPHB3, TBX1, TEKT2, CPA5, RPL21P28, HRG, CPNE9, TCEAL7, SMPX, PCDHGA5, LOC613038, SLC39A8, CST1, FAM81A,
SLC17A1, NR1I3, IP6K3, LBP, SPP1, GPM6B, CAMK2A, LAMP3, SLC7A8, LAMA1, MCF2, DGKH, CD81, WIPF1, PMEPA1, XG, FLNC, SLCO1B1, THSD1, FGF2, FBN2, LCN2, RADIL, AGRP, HDX,
PRKCB, ANKRD33, GRAMD1C, ALOX12B, ARL14, GIPC3, ATL3, FPR3, FAM47E, HOXC6, PSG3, ZNF229, KRT20, SP140, TSPAN12, GC, GRIN3B, MYOF, ITGA10, ULBP3, CFAP100, ANGPT2, LCN15, DNAAF11, MRAP2,
PRF1, CSN2, SLC5A10, SPATA12, LAMC3, TNIK, UGT1A3, PCDHGB3, CLCNKA, PALM2AKAP2, ZNF114, CLEC4F, ABCA9, LTA, SNORA71A, TAC3, GAS7, PPP2R3A, KISS1R, PLAU, AKR1C2, ACTR3C, NTN1, C1QL1, MATN2,
PRSS22, PCDHGA6, ARHGAP40, IYD, FKBP6, CAV2, CPNE5, MSTN, SKAP1, NKPD1, COL14A1, ALG1L1P, TTTY10, GFRA3, KIF1A, MYLK4, CACNG4, WFIKKN2, SYS1-DBNDD2, CLMB, IFT27, SELL, TBC1D26, PLSCR5, SRPK3,
SLC22A9, MELTF, UPK2, SOHLH2, CD52, TMEM266, LDLRAD2, SYCP2, AQP1, PCDHGB7, RGPD1, FBXO6, PIP5KL1, PRIMA1, WFDC2, UGT2B11, PRKD1, NGFR, NKX2-5, SLC60A1, UTS2, SRPX, TP53AIP1, KIF25, SLC16A2,
C5orf47, PCP4L1, FGFR2, IGFBP5, FOLR2, LOC100132215, RGS10, S100A3, MEF2B, FAM181A, RBM24, ALOX5, ZMYND10, PYY, RPL13AP20, TAGLN3, UGT2B4, KAT2B, SEZ6, SIDT1, CD82, GUCY2F, GPRC5D, TEX15, PRR5L,
ARHGEF4, FOXN4, ABI3BP, GGT6, LGI3, PDILT, CCDC8, ZNF804A, SLC26A9, C1QL4, CYRIA, FLJ16779, TMEM105, SPINK4, ARSI, BHMT, CRISPLD2, TREM1, PCDH1, PKDCC, KCNJ10, SRL, SLC17A4, BIK, TFF2,
GFAP, APOLD1, PDE3A, SLC5A6, ODAD1, ITGB8, LRRC26, CDKN2B-AS1, PNMA2, PCDHGB6, MPZ, C7, PRKCG, EGR2, EFNB2, H1-8, TSPAN5, PSG9, EFHD1, CXCR4, CNGA1, TMPRSS4, SUSD2, VNN1, KRT17,
CORO2B, ECM2, CYP17A1, SLC30A3, SCN4A, TACR2, TGFB2, KRT31, DKKL1, IL36R, TMEM35A, ELMO1, CDK5R2, DNAH12, DSG4, MAP6D1, ZACN, ODAD3, ASAH2, FRMD5, CARD11, PCDHGA1, TLCD5, DLX3, TMEM71,
C11orf86, HSPB7, IFI27L2, DAB2, KLC3, F13B, FNDC11, GALR2, ADCY1, GIP, AZGP1P1, DYNC2H1, SLC1A7, CRABP2, VCAN, PPP1R16B, AQP9, COL10A1, PACSIN1, TLR4, PADI4, SHOX2, C1QTNF4, APOD, DCHS2,
TSPAN8, ANGPTL3, SAA2, S100A9, DHDH, ANGPTL1, ACCS, GDNF, SLC15A3, TPPP3, MEIOC, WDR72, TMEM31, CHRM4, HEPHL1, GNMT, TMEM40, ALOX5AP, LTC4S, HUNK, IL11, SLC13A3, SRXN1, FAM194C, GPR162,
NID2, NAT2, KATNAL2, HMX3, PSG2, ARHGEF19, CASKIN1, SLC12A3, ABHD1, BEST1, TUBAL3, GSTT2, MLPH, BEND6, DNALI1, CCDC74A, OLAH, SNORA71B, PCDHB12, NTS, NLRP12, FGF18, WNT10B, ITGAM, NCKAP5,
LILRA4, LTB, CGREF1, IFITM1, SPNS3, WNK3, COL6A4P1, ADCY10, FAM170A, SAMD14, LY6G5C, IL1R2, CGN, GHRL, LCTL, RAET1K, PCDHB9, LYST, TP73, MFNG, LCA5L, RNASE13, ABCA4, TMC5, HTR1D

Perturbed factor: CTCF (DataSet_04_029)
